# MEF2C

Organism: Homo sapiens
Source: Harmonizome dataset CM4AI KOLF21J CRISPRi Gene Perturbation Atlas
Set type: gene perturbation
Association: gene-gene perturbation associations by differential expression of gene A following perturbation of gene B
Measurement: gene expression by RNA-seq

myocyte enhancer factor 2C. This locus encodes a member of the MADS box transcription enhancer factor 2 (MEF2) family of proteins, which play a role in myogenesis. The encoded protein, MEF2 polypeptide C, has both trans-activating and DNA binding activities. This protein may play a role in maintaining the differentiated state of muscle cells. Mutations and deletions at this locus have been associated with severe mental retardation, stereotypic movements, epilepsy, and cerebral malformation. Alternatively spliced transcript variants have been described. [provided by RefSeq, Jul 2010] (NCBI Entrez Gene Database, 4208)

Increased expression (240):
SLC5A7, LAMC3, NOD2, TBX15, TNFSF15, RRAD, PEAR1, OR10A6, TMEM191B, PSMC5, PTH2, PNMA5, IER3, CAMP, NPAP1, VTN, CDH5, CHRND, SCG2, SLC26A9, ROBO4, FBXL8, KLRK1, SPINK6, ESX1,
TYRP1, GNG13, COL15A1, NPIPA8, C1GALT1C1L, IL2RG, ATOH1, UBE2NL, MYL4, RNF39, STEAP4, CCDC38, FABP12, CELA1, OLIG3, SULT1A2, SIGLEC5, ASB17, NEU4, BRINP3, GUCY2D, GNAT3, GLUD2, OR2AJ1, ARHGEF25,
LOC107986837, ALPG, ESS2, SELE, ST6GALNAC2, GPR33, PITHD1, CXCL13, STX11, MYZAP, TMPRSS5, DEPP1, WDR97, EZHIP, CSNK2A2IP, SPMIP10, C3orf85, SPDYE8, CCR5AS, ZNG1C, NICOL1, CFAP97D2, RHEX, H2AC19, HTR3E,
GATA3, RASAL3, DMBX1, TMEM235, ANXA10, CD48, CCR6, IRF5, PCDHA2, CPED1, MS4A6E, PGLYRP2, ADPRH, CAPN8, OR7D2, KGD4, LRRN4CL, DYNAP, IL16, ROPN1, PNPLA1, LRRC71, GPR132, FGFBP1, MAP3K7CL,
FAM9B, ECM1, GOLGA6D, ITGAM, PLET1, SLC11A1, CD52, PAGE2, ALDH3B2, TTC9B, DGCR6, CLRN2, AAMDC, CELA2B, SMYD1, OR3A1, NSUN3, ERICH3, EBLN1, ADGRA1, KCNS1, NIF3L1, PCDHGA3, DNTT, PHYH,
POU4F1, C11orf42, SERPINB8, OPALIN, CNR2, DKK1, SFTA2, GSC2, LOXHD1, PLA2G12B, CABP7, KLK3, SVOP, C8G, ITGA10, AMN, AMH, ZNF750, DMRTB1, PATE2, EIF3K, ANGPTL6, IL37, POTEJ, NKPD1,
NXF3, LAMP3, FGF18, DCST1, APOL1, EPO, BANF2, SP100, ANKRD33, NDUFB5, ANXA1, NUTM2A, RP1, TRAF3IP3, MS4A12, XCR1, PCDHGA12, GPRASP1, PEBP4, ASIC1, ZNF304, SLC38A7, RPL7A, FAU, SLC5A6,
S100A6, MRPL49, EMILIN1, DUSP10, PDRG1, CCN2, NOL11, DAG1, GUK1, RPL8, NTF3, RASA4B, SDR16C5, GPR34, HLA-DRA, SCGN, HSPE1, PREP, MAD2L1, POU6F2, NOP10, ZNF107, EFNA3, ADNP, NT5DC2,
SMIM38, ADGRB2, ACSBG1, AKIRIN1, CETN2, GRM3, SHC4, ARMH1, FARS2, TNMD, PEA15, OSBPL1A, POLR2B, NHEJ1, TCF25, TLK2, CTNNB1, RASSF8, RPS4X, TTC7B, RPL11, ATP10B, H3-3A, ADSL, GMPPA,
RIMS3, NRBP1, DRC2, SAXO2, IP6K1, PRCC, FAM161A, OCIAD2, SCAMP2, CCNE2, IFITM3, PSMB7, NHP2, CARD8, RPS23

Decreased expression (126):
- LRCH3 (leucine rich repeats and calponin homology domain containing 3)
- C11orf52 (chromosome 11 open reading frame 52)
- SLC51B (SLC51 subunit beta)
- CD8A (CD8 subunit alpha)
- IFIT2 (interferon induced protein with tetratricopeptide repeats 2)
- DAND5 (DAN domain BMP antagonist family member 5)
- SLC7A4 (solute carrier family 7 member 4)
- ABCA10 (ATP binding cassette subfamily A member 10)
- IER5L (immediate early response 5 like)
- TMEM154 (transmembrane protein 154)
- ACP7 (acid phosphatase 7, tartrate resistant (putative))
- FOSB (FosB proto-oncogene, AP-1 transcription factor subunit)
- RORC (RAR related orphan receptor C)
- TEX38 (testis expressed 38)
- AOC1 (amine oxidase copper containing 1)
- ASCL3 (achaete-scute family bHLH transcription factor 3)
- PKP1 (plakophilin 1)
- MUC6 (mucin 6, oligomeric mucus/gel-forming (gene/pseudogene))
- CYP4F12 (cytochrome P450 family 4 subfamily F member 12)
- SLC16A12 (solute carrier family 16 member 12)
- SELPLG (selectin P ligand)
- GAP43 (growth associated protein 43)
- SNTG2 (syntrophin gamma 2)
- CCDC110 (coiled-coil domain containing 110)
- FAM181B (family with sequence similarity 181 member B)
- SH2D7 (SH2 domain containing 7)
- RASGRF1 (Ras protein specific guanine nucleotide releasing factor 1)
- P2RY6 (pyrimidinergic receptor P2Y6)
- RNF19B (ring finger protein 19B)
- TICAM2 (TIR domain containing adaptor molecule 2)
- KCND3 (potassium voltage-gated channel subfamily D member 3)
- PCSK2 (proprotein convertase subtilisin/kexin type 2)
- CKAP5 (cytoskeleton associated protein 5)
- ALDH3B1 (aldehyde dehydrogenase 3 family member B1)
- DRD4 (dopamine receptor D4)
- RASD1 (ras related dexamethasone induced 1)
- TRHR (thyrotropin releasing hormone receptor)
- GBP4 (guanylate binding protein 4)
- ILDR1 (immunoglobulin like domain containing receptor 1)
- GCNT3 (glucosaminyl (N-acetyl) transferase 3, mucin type)
- TMED6 (transmembrane p24 trafficking protein 6)
- CFAP65 (cilia and flagella associated protein 65)
- RRH (retinal pigment epithelium-derived rhodopsin homolog)
- GDPD5 (glycerophosphodiester phosphodiesterase domain containing 5)
- TMEM179 (transmembrane protein 179)
- FGFBP2 (fibroblast growth factor binding protein 2)
- DYDC1 (DPY30 domain containing 1)
- ARMC12 (armadillo repeat containing 12)
- DKK3 (dickkopf Wnt signaling pathway inhibitor 3)
- KLHL1 (kelch like family member 1)
- CFAP107 (cilia and flagella associated protein 107)
- GBF1 (golgi brefeldin A resistant guanine nucleotide exchange factor 1)
- SYCP1 (synaptonemal complex protein 1)
- PIN1 (peptidylprolyl cis/trans isomerase, NIMA-interacting 1)
- MRTFB (myocardin related transcription factor B)
- SACK1B (scaffolding CK1 anchoring protein B)
- MBOAT2 (membrane bound glycerophospholipid O-acyltransferase 2)
- PRDM10 (PR/SET domain 10)
- BCL2L10 (BCL2 like 10)
- H4C13 (H4 clustered histone 13)
- SNX1 (sorting nexin 1)
- ENG (endoglin)
- ZNF25 (zinc finger protein 25)
- FUT9 (fucosyltransferase 9)
- FBXO38 (F-box protein 38)
- ODAD2 (outer dynein arm docking complex subunit 2)
- CACHD1 (cache domain containing 1)
- CD58 (CD58 molecule)
- PLEKHH1 (pleckstrin homology, MyTH4 and FERM domain containing H1)
- SHC2 (SHC adaptor protein 2)
- FOSL2 (FOS like 2, AP-1 transcription factor subunit)
- MACC1 (MET transcriptional regulator MACC1)
- EML4 (EMAP like 4)
- SMO (smoothened, frizzled class receptor)
- CD44 (CD44 molecule (IN blood group))
- TMEM147 (transmembrane protein 147)
- MORC2 (MORC family CW-type zinc finger 2)
- ARFGEF2 (ARF guanine nucleotide exchange factor 2)
- TRIM17 (tripartite motif containing 17)
- NSRP1 (nuclear speckle splicing regulatory protein 1)
- P2RY12 (purinergic receptor P2Y12)
- REXO1 (RNA exonuclease 1 homolog)
- NUP133 (nucleoporin 133)
- SLA (Src like adaptor)
- FAM110D (family with sequence similarity 110 member D)
- RBM46 (RNA binding motif protein 46)
- BLTP2 (bridge-like lipid transfer protein family member 2)
- CENPC (centromere protein C)
- MAP3K8 (mitogen-activated protein kinase kinase kinase 8)
- EPC1 (enhancer of polycomb 1)
- KCNH7 (potassium voltage-gated channel subfamily H member 7)
- ZNF667 (zinc finger protein 667)
- CAMSAP1 (calmodulin regulated spectrin associated protein 1)
- CRAMP1 (cramped chromatin regulator 1)
- FGFRL1 (fibroblast growth factor receptor like 1)
- GAS7 (growth arrest specific 7)
- CERCAM (cerebral endothelial cell adhesion molecule)
- NXPH2 (neurexophilin 2)
- EXT1 (exostosin glycosyltransferase 1)
- ANKRD17 (ankyrin repeat domain 17)
- SMIM18 (small integral membrane protein 18)
- ELMO3 (engulfment and cell motility 3)
- RBL2 (RB transcriptional corepressor like 2)
- TUBA4A (tubulin alpha 4a)
- MATCAP1 (microtubule associated tyrosine carboxypeptidase 1)
- MRPS25 (mitochondrial ribosomal protein S25)
- RBPJL (recombination signal binding protein for immunoglobulin kappa J region like)
- DFFA (DNA fragmentation factor subunit alpha)
- GAB3 (GRB2 associated binding protein 3)
- ATP8B4 (ATPase phospholipid transporting 8B4 (putative))
- C1QTNF6 (C1q and TNF related 6)
- ZNF19 (zinc finger protein 19)
- COA5 (cytochrome c oxidase assembly factor 5)
- NELFB (negative elongation factor complex member B)
- GPATCH3 (G-patch domain containing 3)
- RFX4 (regulatory factor X4)
- HAUS4 (HAUS augmin like complex subunit 4)
- KIDINS220 (kinase D interacting substrate 220)
- TOR1AIP2 (torsin 1A interacting protein 2)
- UQCC3 (ubiquinol-cytochrome c reductase complex assembly factor 3)
- AUNIP (aurora kinase A and ninein interacting protein)
- TEAD1 (TEA domain transcription factor 1)
- KHNYN (KH and NYN domain containing)
- STAC3 (SH3 and cysteine rich domain 3)
- STXBP5L (syntaxin binding protein 5L)
- KIF6 (kinesin family member 6)
